# RBM45

Organism: Homo sapiens
Source: CM4AI KOLF21J CRISPRi Gene Perturbation Atlas, Harmonizome

Up-regulated genes (223):
ABHD15 ACSM1 ADAD2 ADAM20 ADAM8 ADCY4 ADH1A AKR7L ALPK1 AMER2 AOC1 ARHGAP19 ASCL3 ASPA ATP13A4 ATP6V0D2 AVIL BBS2 BCAS1 C11orf91 C15orf62 C1QTNF9B C2orf78 C3orf22 C8orf90
CA6 CAPN2 CARMIL3 CASP4 CCDC144A CCNB3 CCNO CD6 CDC42 CDCP2 CDKN2C CELF3 CFAP299 CINP CLDN22 CLEC1A CLEC6A CRYBB2 CRYGB CTSE CYS1 DAP DAPL1 DDX59 DEFB134
DES DLEC1 DLL4 DNAH6 DNAJC28 DRAM1 DSC1 DUOXA1 DYNAP EBI3 ECM1 ELAVL2 ENPP6 EPO ERCC4 EVI2A EXPH5 F2RL2 F5 FAM114A1 FAM228A FAM237A FBXL22 FCN3 FMO2
FRMPD1 FXYD2 GABARAP GALNT15 GBX1 GCOM1 GDF10 GDPD3 GOLGA6C GPR12 GPR61 GREP1 GRIN1 GTSF1 H2BC3 HEATR9 HEY1 HGD HHLA2 HJV HLA-DQB2 HMGCLL1 HS3ST5 HSPB2 IFIT2
IL1R1 ISM2 KANK4 KCND3 KCNK15 KLK14 KRTAP10-11 LGALS9 LGR5 LIPH LRRN4 LSM12 LTB LYPD5 MAFA MAGEC3 MEIKIN MEPE METTL25B MORC1 MRM1 MUCL1 MUSTN1 MYBPHL MYLK2
MYO7A MYPN NKPD1 NMBR NMUR1 NOTCH2NLR NPAS4 NR1H4 NR4A2 NRIP3 NT5C1A NUTM2G OR14A2 OR2A25 OR52A5 OR6C2 OTUB2 PARP3 PBXIP1 PCDHA13 PCDHA8 PCDHB13 PDCD1LG2 PDZD8 PECAM1
PEX11G PGP PLA2G10 PLB1 PLCD4 PNPLA1 PPP2R3B PRDM6 PRKAR1A PRSS21 PRSS22 PRSS36 REX1BD RIPK4 RP9 RPL3L RSPH9 RUFY4 RUMY4 SCAF4 SCN7A SEZ6L SGCE SLC22A25 SLC25A45
SLC6A2 SLITRK1 SMIM17 SPAAR SPDYE2B SPMAP2L SRSF5 STAM STKLD1 STRC STXBP6 STYXL2 SYCP3 TDP1 TESC TFCP2 TGM3 THBD TMCO6 TMEM140 TMEM219 TMEM68 TNFSF4 TPD52 TPRX1
TRIM50 TRIM72 TRIM73 TRPM8 TSEN34 TSPAN16 TSSK6 TUBAL3 UBE2G1 UBE2U UPK1A USHBP1 VSIG2 WAS WEE2 WFDC1 XCR1 ZACN ZBTB16 ZC3H10 ZNF765 ZNF831 ZNF843
